# Ivabradine (hydrochloride)_Panc 03.27

Organism: Homo sapiens
Source: Harmonizome dataset Tahoe Therapeutics Tahoe 100M Perturbation Atlas
Set type: drug perturbation
Association: gene-drug perturbation associations by differential expression of gene following drug perturbation
Measurement: gene expression by RNA-seq

Ivabradine (hydrochloride) perturbation in Panc 03.27 cell line (Tahoe Therapeutics)

Increased expression (100):
- DSCAM (DS cell adhesion molecule)
- ERRFI1 (ERBB receptor feedback inhibitor 1)
- ARHGAP29 (Rho GTPase activating protein 29)
- TSC22D2 (TSC22 domain family member 2)
- NRIP1 (nuclear receptor interacting protein 1)
- FAM3C (FAM3 metabolism regulating signaling molecule C)
- MYO6 (myosin VI)
- NPM1 (nucleophosmin 1)
- OGA (O-GlcNAcase)
- GOLGA4 (golgin A4)
- ANLN (anillin, actin binding protein)
- UBA6 (ubiquitin like modifier activating enzyme 6)
- TMF1 (TATA element modulatory factor 1)
- HSP90AB1 (heat shock protein 90 alpha family class B member 1)
- PHC3 (polyhomeotic homolog 3)
- HSP90B1 (heat shock protein 90 beta family member 1)
- LAMB3 (laminin subunit beta 3)
- RPL3 (ribosomal protein L3)
- AKAP9 (A-kinase anchoring protein 9)
- RB1CC1 (RB1 inducible coiled-coil 1)
- EIF4B (eukaryotic translation initiation factor 4B)
- PCBP2 (poly(rC) binding protein 2)
- MYL6 (myosin light chain 6)
- TRA2A (transformer 2 alpha homolog)
- FAM13A (family with sequence similarity 13 member A)
- KDM6A (lysine demethylase 6A)
- CAPRIN2 (caprin family member 2)
- DDIT4 (DNA damage inducible transcript 4)
- PPP1R15A (protein phosphatase 1 regulatory subunit 15A)
- UACA (uveal autoantigen with coiled-coil domains and ankyrin repeats)
- MATR3 (matrin 3)
- ARRDC3 (arrestin domain containing 3)
- COLEC11 (collectin subfamily member 11)
- XPO1 (exportin 1)
- FUT8 (fucosyltransferase 8)
- RNF145 (ring finger protein 145)
- BHLHE40 (basic helix-loop-helix family member e40)
- MYH9 (myosin heavy chain 9)
- HNRNPA1 (heterogeneous nuclear ribonucleoprotein A1)
- FGD4 (FYVE, RhoGEF and PH domain containing 4)
- PDIA6 (protein disulfide isomerase family A member 6)
- FRMD6 (FERM domain containing 6)
- SKAP2 (src kinase associated phosphoprotein 2)
- SEC23A (SEC23 homolog A, COPII component)
- GPCPD1 (glycerophosphocholine phosphodiesterase 1)
- SAMD4A (sterile alpha motif domain containing 4A)
- ECT2 (epithelial cell transforming 2)
- RNF149 (ring finger protein 149)
- USP9X (ubiquitin specific peptidase 9 X-linked)
- EPB41L2 (erythrocyte membrane protein band 4.1 like 2)
- CKAP5 (cytoskeleton associated protein 5)
- PTPN1 (protein tyrosine phosphatase non-receptor type 1)
- MAP4K4 (mitogen-activated protein kinase kinase kinase kinase 4)
- AFDN (afadin, adherens junction formation factor)
- ELL2 (elongation factor for RNA polymerase II 2)
- PDS5B (PDS5 cohesin associated factor B)
- COPG1 (coat protein complex I subunit gamma 1)
- AKT3 (AKT serine/threonine kinase 3)
- TUFT1 (tuftelin 1)
- ATP13A3 (ATPase 13A3)
- BNIP3 (BCL2 interacting protein 3)
- VEGFA (vascular endothelial growth factor A)
- RRAS2 (RAS related 2)
- ZNF292 (zinc finger protein 292)
- RALB (RAS like proto-oncogene B)
- NPTN (neuroplastin)
- LUC7L3 (LUC7 like 3 pre-mRNA splicing factor)
- SRSF11 (serine and arginine rich splicing factor 11)
- PCM1 (pericentriolar material 1)
- RBM26 (RNA binding motif protein 26)
- FHIP1A (FHF complex subunit HOOK interacting protein 1A)
- RPS7 (ribosomal protein S7)
- YTHDC1 (YTH N6-methyladenosine RNA binding protein C1)
- TFDP2 (transcription factor Dp-2)
- PPME1 (protein phosphatase methylesterase 1)
- PIAS2 (protein inhibitor of activated STAT 2)
- SRP54 (signal recognition particle 54)
- LRRC1 (leucine rich repeat containing 1)
- RYK (receptor like tyrosine kinase)
- CUL3 (cullin 3)
- POLR2B (RNA polymerase II subunit B)
- DNAJC3 (DnaJ heat shock protein family (Hsp40) member C3)
- CCNL1 (cyclin L1)
- KIAA1328 (KIAA1328)
- MIDEAS (mitotic deacetylase associated SANT domain protein)
- TMEM245 (transmembrane protein 245)
- ARHGEF12 (Rho guanine nucleotide exchange factor 12)
- AZIN1 (antizyme inhibitor 1)
- CDC27 (cell division cycle 27)
- SEL1L (SEL1L adaptor subunit of SYVN1 ubiquitin ligase)
- PPP3R1 (protein phosphatase 3 regulatory subunit B, alpha)
- NSUN2 (NOP2/Sun RNA methyltransferase 2)
- PNN (pinin, desmosome associated protein)
- TFRC (transferrin receptor)
- DYRK1A (dual specificity tyrosine phosphorylation regulated kinase 1A)
- NUMA1 (nuclear mitotic apparatus protein 1)
- SYNCRIP (synaptotagmin binding cytoplasmic RNA interacting protein)
- RYBP (RING1 and YY1 binding protein)
- WDR26 (WD repeat domain 26)
- CCNY (cyclin Y)

Decreased expression (100):
- GAPDH (glyceraldehyde-3-phosphate dehydrogenase)
- TPT1 (tumor protein, translationally-controlled 1)
- HMGA1 (high mobility group AT-hook 1)
- ITGA2 (integrin subunit alpha 2)
- KRT19 (keratin 19)
- MUC4 (mucin 4, cell surface associated)
- TMSB10 (thymosin beta 10)
- FN1 (fibronectin 1)
- EMP1 (epithelial membrane protein 1)
- HLA-B (major histocompatibility complex, class I, B)
- RPS6 (ribosomal protein S6)
- LMO7 (LIM domain 7)
- PARP14 (poly(ADP-ribose) polymerase family member 14)
- ACTG1 (actin gamma 1)
- LAMA4 (laminin subunit alpha 4)
- RNF213 (ring finger protein 213)
- DSG2 (desmoglein 2)
- F3 (coagulation factor III, tissue factor)
- B2M (beta-2-microglobulin)
- UBC (ubiquitin C)
- ZBTB20 (zinc finger and BTB domain containing 20)
- RPL35A (ribosomal protein L35a)
- TM4SF1 (transmembrane 4 L six family member 1)
- CD44 (CD44 molecule (IN blood group))
- KRT7 (keratin 7)
- MYO1E (myosin IE)
- PLSCR1 (phospholipid scramblase 1)
- SVIL (supervillin)
- TMSB4X (thymosin beta 4 X-linked)
- SERPINB1 (serpin family B member 1)
- CD2AP (CD2 associated protein)
- ANXA2 (annexin A2)
- EEF1G (eukaryotic translation elongation factor 1 gamma)
- LY6E (lymphocyte antigen 6 family member E)
- MUC16 (mucin 16, cell surface associated)
- OSMR (oncostatin M receptor)
- IFI27 (interferon alpha inducible protein 27)
- MT2A (metallothionein 2A)
- RPS13 (ribosomal protein S13)
- RPL8 (ribosomal protein L8)
- RPLP1 (ribosomal protein lateral stalk subunit P1)
- RPL19 (ribosomal protein L19)
- LDHA (lactate dehydrogenase A)
- INPP4B (inositol polyphosphate-4-phosphatase type II B)
- TNFSF10 (TNF superfamily member 10)
- LOC112694756 (uncharaterized LOC112694756)
- TNFRSF21 (TNF receptor superfamily member 21)
- TPM4 (tropomyosin 4)
- IGFBP3 (insulin like growth factor binding protein 3)
- FTH1 (ferritin heavy chain 1)
- HLA-A (major histocompatibility complex, class I, A)
- RACK1 (receptor for activated C kinase 1)
- RPS21 (ribosomal protein S21)
- HLA-E (major histocompatibility complex, class I, E)
- MX2 (MX dynamin like GTPase 2)
- S100A6 (S100 calcium binding protein A6)
- RPS24 (ribosomal protein S24)
- RPL23 (ribosomal protein L23)
- KRT18 (keratin 18)
- RPS15 (ribosomal protein S15)
- B4GALT5 (beta-1,4-galactosyltransferase 5)
- RIGI (RNA sensor RIG-I)
- RPL34 (ribosomal protein L34)
- RPS19 (ribosomal protein S19)
- H1-0 (H1.0 linker histone)
- MAML2 (mastermind like transcriptional coactivator 2)
- RPS29 (ribosomal protein S29)
- RPL28 (ribosomal protein L28)
- RPS8 (ribosomal protein S8)
- PGK1 (phosphoglycerate kinase 1)
- RPS27A (ribosomal protein S27a)
- SH3KBP1 (SH3 domain containing kinase binding protein 1)
- PLAUR (plasminogen activator, urokinase receptor)
- LPP (LIM domain containing preferred translocation partner in lipoma)
- MX1 (MX dynamin like GTPase 1)
- SOX4 (SRY-box transcription factor 4)
- EGR1 (early growth response 1)
- RPS25 (ribosomal protein S25)
- EFNA5 (ephrin A5)
- KRT8 (keratin 8)
- RPL12 (ribosomal protein L12)
- RPS23 (ribosomal protein S23)
- ETV6 (ETS variant transcription factor 6)
- TPI1 (triosephosphate isomerase 1)
- RAB7A (RAB7A, member RAS oncogene family)
- LAMC2 (laminin subunit gamma 2)
- PKM (pyruvate kinase M1/2)
- CASK (calcium/calmodulin dependent serine protein kinase)
- IFIT3 (interferon induced protein with tetratricopeptide repeats 3)
- HLA-C (major histocompatibility complex, class I, C)
- IMMP2L (inner mitochondrial membrane peptidase subunit 2)
- RPS5 (ribosomal protein S5)
- PATJ (PATJ crumbs cell polarity complex component)
- STAT1 (signal transducer and activator of transcription 1)
- CCND1 (cyclin D1)
- LOC102724023 (glutamine amidotransferase class 1 domain containing 3B)
- RPL37 (ribosomal protein L37)
- EIF1 (eukaryotic translation initiation factor 1)
- TJP1 (tight junction protein 1)
- AGAP1 (ArfGAP with GTPase domain, ankyrin repeat and PH domain 1)
